# CPC006 AGS 6H-bjm-ctd2-9-10.0

Organism: Homo sapiens
Source: Enrichr library LINCS L1000 Chem Pert
Set type: genes differentially expressed after treatment with a drug or compound
Resource: https://clue.io/

Up-regulated or higher (198):
AAK1, AASS, ABCA5, ABCC5, ABI2, ACAA2, ACSL1, ADAM11, ADH5, AGK, AKAP13, AKR1B1, ALDH1L1, ALDH7A1, ALG12, ALOX5AP, ALPK1, ANKRA2, ANP32A, AP2S1, APMAP, APOA1, APOE, AQP1, AQP7,
ARHGEF15, ARID5B, ARIH2, ARL4A, ARPC2, ASB4, ASMTL, ASPN, ASRGL1, ATG9A, ATP2B1, ATP2B3, ATP6V0E1, AURKA, AZGP1P1, BBIP1, BCL6, BCLAF1, BRD3OS, BTD, C1orf35, C2CD5, C5, CA4, CACNA1D,
CAPZA2, CARMIL1, CASP1, CASP10, CAT, CBLL1, CCDC106, CCDC81, CCHCR1, CCKAR, CCL18, CCL25, CCR1, CCR9, CD164, CDC14B, CDC40, CDC42EP4, CDHR1, CENPS, CEP164, CEP76, CERS4, CETN1, CFH,
CILP, CLDN7, CLEC4A, CLOCK, CMAS, CNOT8, COL4A3, COMMD8, CPD, CRBN, CREB3L1, CREBBP, CYLD, CYP51A1, DAP, DDIT4, DDX28, DDX31, DICER1, DNAI2, DNTTIP2, DYNC2LI1, EDA, EDEM2, EDEM3,
EIF4B, EIF4EBP2, ELAVL2, ENC1, ENPP1, EPS8, FAH, FAM131B, FAM149B1, FBXL12, FBXO9, FOXC2, FOXRED2, FSTL3, FZD1, GDF10, GOLGA1, GPC1, GPR107, GPR22, GRID2, GUF1, GYPA, HDAC6, HEMK1,
HLA-DRA, HNRNPAB, HTR2C, HTR3A, HTR5A, HTT, HYAL4, IFI44L, IFT122, IGFBP1, IGKC, IL21R, IL2RB, INHBE, ITCH, ITGA4, ITGB3BP, ITPR1, JPT2, KBTBD2, KCNK5, KCTD14, KNG1, L1CAM, LEPR,
LHCGR, LINC00472, LOXL2, MARS1, MPIG6B, MSX1, MYG1, NPBWR2, NR3C1, NRXN3, NUP214, OGT, P4HTM, PAX4, PCGF3, PIGF, PIN1P1, PLCE1, PMP22, PPP1R17, PSIP1, PTMA, REEP5, REX1BD, RTCB,
RTN3, SH3BP5, SLC19A4P, SLC27A3, SPR, SRCAP, SRSF11, STUB1, STX1A, SYK, TBC1D1, TCERG1, TFPI, TMEM230, TMEM59L, TNFAIP8, UBE2C, UBQLN2, VAV3, VWA7, WASHC3, ZNF821, ZNF83

Down-regulated or lower (72):
STAT5B, APAF1, CIZ1, ACO2, RPN1, NCK2, NPR2, CYP2D6, FUBP1, DNPH1, SOX11, ECEL1, GPATCH3, ZC2HC1C, CD84, PPIG, TIMM17B, ADCY2, KDSR, GPAA1, ELMO1, DAXX, BTN3A1, DEGS1, CLIC3,
MYL9, CDKL5, DCAF6, ASB1, COPB2, ADK, NPC1, H2AC8, CLTA, GATA3, OXCT1, AMOT, FKBP4, HUS1, AKR1C1, PSME2, CDK10, GM2A, ATP1B1, CETP, UBE3B, DDX17, CNIH1, ADRB3, AMZ2,
FERMT2, KNOP1, EGFR, CASP10, CLDN9, C6, AURKA, GMIP, IDH2, ACOT7, DPY19L2P2, HROB, ASF1B, STK10, CYP1A1, COL4A6, CD47, CD86, ADGRB3, BAD, RETREG2, C19orf53
